BRD-K96096022
Homo sapiens, Harmonizome dataset LINCS L1000 CMAP Chemical Perturbation Consensus Signatures

Set type: small molecule perturbation
Association: gene-small molecule associations by differential expression of gene following small molecule perturbation
Measurement: gene expression by L1000 assay

Increased expression (263):
RPL32, RPS18, RPL37A, RPL23A, EBI3, CHN1, CBR3, RPS10, MIPEP, DNAH3, ACSF2, SLC39A8, JPT2, PTPRU, NEDD9, PPIA, TAF6L, PIAS3, CCL22, MCCC1, MCUR1, SACS, SLC6A4, HERC2, IL1R1,
LRBA, NAAA, EFEMP1, BPIFA1, RPS23, P2RX4, RFX5, RPL41, SCGB1A1, FKBP1B, VPS13B, DST, PAAF1, EIF5B, IL18R1, MTOR, FEZ2, AQP6, ALDH18A1, ANO10, MAST4, MARCHF6, SYNPO, WFDC2, TRPV4,
TPSD1, RPL31, CYP1A1, PECR, TDP1, ZFHX3, HCP5, HLA-DMA, PIGZ, AGER, HABP4, PSMB8, HERC1, PIK3C2B, MELTF, SCNN1B, ARHGEF3, DOCK1, DVL3, KANK3, CST6, LGALS14, IRF4, IFI44, DEPP1,
LAMP3, IL21R, PPT2, CARMIL1, RPL7A, MAN2B2, MTFR1, PRRG2, SF3B4, WIF1, PSMB9, DDX52, SCN5A, XRCC1, VGLL1, WRN, FYCO1, ATXN3, GOLGA2P5, ITPKC, C22orf31, TM7SF2, RBPJL, CD19, BACE1,
MBL1P, DRAM1, CRYGC, GFRA3, SNX19, IRGQ, ALAD, ZFYVE21, CP, CDK2, ADCY6, ASAP2, ARIH1, GPER1, ZMAT3, A4GALT, WNT7A, CCDC6, EFR3A, DUOX1, HLA-DQB2, CDKL2, DCBLD2, ARHGEF5, PAOX,
CCDC170, HEG1, LPCAT3, CRYBB3, HADHA, LMX1B, GPR107, ATP7A, UBXN4, TAL1, FCN3, OCA2, REC8, PEX2, TGIF2, SLC66A1, MTUS1, DBH, SEPTIN8, MECOM, MTMR4, SMAD6, MDN1, OSMR, MDC1,
EPAS1, MUC16, TSPAN1, C1GALT1C1, CROCC, UPK1B, POM121, BIRC3, ZMYM3, MATN1, ALOX15, SV2C, WDR91, MCC, ADRA2C, MATN4, MUC1, BRAF, FOXJ1, EGFR, SCARB1, CYP4F12, SLC18A3, THEMIS2, ITPR2,
PTPN14, GFOD1, MYLIP, TTC23, USP39, USP4, RNF8, MAPK9, C11orf16, TEKT2, AKT1, HTATSF1, OSBPL9, SIX3, DENND1C, USP24, EHBP1, ANKRD26, ZNF304, HEY1, OSBPL3, TRAF1, CPD, PAM, MOXD1,
TULP4, KCNQ4, GPR161, SLC34A2, TULP1, C2CD2, PRELP, BDH2, SFTPA2, SLC26A2, STRA6, MAVS, ITGB8, ME3, FMO3, RPL13A, PAEP, MYH10, UPF3B, ATP10A, SERPINA5, TFCP2L1, PYY2, POLR2B, HIP1,
RIPK4, RFX2, ZNF428, HDAC3, AQP5, ST14, CYTH3, ZNF587, DHCR24, INTS14, CYP2A13, HMBOX1, TP53BP1, IGFBP2, AREL1, REPS2, SCNN1A, ACACA, MINDY2, STK3, C10orf95, TUBA4B, CFH, ZMYND10, EMC2,
ATXN1, MSMB, DAG1, HOXC8, TGM2, CACFD1, ELP3, MFAP2, HLA-E, RPLP0, BCL7B, MTMR1, FUT2

Decreased expression (372):
IFNA4, KCNB1, SH3GL2, IFNA10, IFNA21, TLR8, KIAA0408, LRRTM4, IFNA16, IFNA14, KRTAP4-7, MGAT4C, KLF2, CADPS, RIC3, RIT2, DLG2, NR1I2, TCEAL2, NLRP3, HTR2A, OR2B2, MAGEA8, CTAGE1, SEMG1,
GTPBP10, POU1F1, ANKRD34C, FPR2, OLFM4, H2AX, ZIC3, LPAR4, FAM13C, CNKSR2, TSHR, ZNF675, NALF1, H2AZ1, TAS2R16, PAX4, CADM3, KRTAP9-9, CCDC144A, NAA50, ACTC1, GABRA1, OR6A2, ELAVL4, B3GALT2,
SPATA31F2P, KCNV1, CBLN1, HRH4, DPY19L2P2, ATG10, DGKB, TLL1, BAIAP2L2, GNRHR, CCDC177, GRM6, FXYD6, GGA1, FCN1, SGCG, GRM7, ZC4H2, FBXO4, ADAMTS20, DCC, EPPIN, SLC17A6, MMP1, TRPC4,
TRPA1, GPX5, OPCML, NME1, ELSPBP1, MTMR8, IL1RN, ADRA1D, RAG2, SLC26A4, LGALS4, KCNN2, ZNF80, DOC2A, MRGBP, ADAM7, CYLC1, CRISP1, AMELX, MCF2L2, PCDHA2, USH2A, ZFY, PADI4, PPP4R3B,
NSUN7, PPBPP2, MSTN, ST8SIA1, VIP, IFNA5, TUFM, ADCYAP1, MRPL4, MARCKSL1, SERPINB5, LHCGR, TRPC5, SLC2A3, PMFBP1, ARFGAP3, SCAMP5, RANBP1, PMCHL1, KCNJ10, S100A7, CEACAM7, GMEB2, CDC34, SPINK4,
CDH10, ZNF492, CDH9, LRIF1, GPR85, ZNF674, KRT20, GABRB1, TBR1, NAP1L2, PDZRN4, ADAMTS6, ZFP37, PPEF2, C1orf21, IFNA7, PRKG1, RPE65, NDUFB4, DCX, LIPG, S100A12, KRT34, PRR13, ZFP36,
CUL5, RASGRP2, RFPL3, PIK3C2G, TMEM186, PPM1E, KBTBD11, RAVER2, CA10, TEX12, DPYSL4, KERA, MROH9, TPD52L2, SP4, RFPL1S, BTBD8, DUSP6, MPO, PARP8, MC5R, ATP1B4, YRDC, NLGN4Y, PFN1,
IL11, OR2W1, LINC00588, LDLRAD4, LASP1, PSMA7, SLITRK2, CALCB, H2BC17, KIF1A, LAG3, PWAR5, MYH8, CFAP68, SEMG2, NELFCD, NOL4, MTMR7, GPR19, BLZF1, CD68, NOX3, RFPL1, CCDC121, NMBR,
OR2B6, GREM1, FRMPD4, DUOX2, EIF4EBP1, CYLC2, RNF19B, TULP2, DIRAS2, ECSIT, SIRPB1, AAK1, MPG, EIF3D, OTUB1, CFL1, FCGR1A, GARNL3, ADGRL4, ADAM22, TSPAN2, SPHK1, GAL, CHD2, MC2R,
BAHCC1, PTTG1, SRSF5, MORC1, MYBPH, SERPINB1, G6PC1, RERGL, MAK16, IL17A, COX7C, ZNF157, SLC30A4, PIWIL1, PAPOLB, APOBEC3A, FGF12, GABRA6, CD5, SNRPF, DIAPH3, EIPR1, CYP7A1, C5AR1, CLCA3P,
LPA, SLC7A5, VENTXP1, CNTN5, CRMP1, SEC61G, ADGRB3, HBB, CLEC4E, NDUFB2, EDDM3B, CEACAM8, GRIN2B, ZNF234, ZNF407, NLGN4X, JUP, FUT9, PDS5B, APOBEC1, THAP9, NEB, TAF7L, PPP1R3A, MTUS2,
MDH2, IGSF6, ACTG2, CYRIA, PLCH1, HBD, NKX2-2, LAIR1, TUBA1B, DACT1, KCNJ16, PPM1F, HIRA, ATP5MG, CDY1, DCLK2, ATP5PD, NPPB, DDX25, THPO, PRL, GRM5, GAN, ZNF507, ESD,
TGIF1, PAQR5, OTOR, TRMT5, ACVR2B-AS1, HPCAL4, CLTCL1, PDE6C, PCDHB8, FAM76A, PRDM9, LEFTY1, KLHL41, STAMBPL1, RPH3A, TEX41, EHD1, LY6H, ITPR1, AGTR2, ZNF780B, ITGA1, COLEC10, H3C1, SNAP91,
FOXN2, RNASE2, DCK, GRIK1, AGBL3, DENND2D, ADCY10, G0S2, TSBP1, SNU13, TSPAN4, TRPV5, ACTA1, OR2J2, PEX5L, MAGIX, UQCR10, UBB, H1-0, LRP1B, S100A14, SCGB1D1, PLBD1, FAM204A, MSH4,
PIK3CG, IFNA8, PARK7, KCNMB1, GDI2, SLC17A7, NR0B1, EIF3L, ATP5F1E, GPR17, KRT37, IFNA1, TENM1, SRSF6, PIMREG, SOX30, LILRA2, XRCC6, SEPTIN9, CSF3R, ABCD2, ST3GAL6
